ZFX KO MOUSE GSE7069 CREEDSID GENE 177 DOWN
Mus musculus (genes given as human orthologs), ChEA3 benchmark signatures

Content: genes that go down after a single transcription factor is knocked out, knocked down or overexpressed (GEO study)

Genes (208):
AARD, ABCC4, ADGRE5, AHCY, ALPL, APEX1, APOE, ARL6IP1, ASH2L, ATP11B, ATP5MC3, ATP5MF, ATP6V1F, AVPI1, B4GALT6, BANF1, BCAP31, BEX4, BIRC5, CCNB1IP1, CCNB2, CCNE1, CD81, CD9, CDH1,
CDK1, CENPV, CHCHD10, CISD1, COL18A1, COX4I1, COX5A, COX5B, COX6A1, COX6C, COX7A2, COX7C, COX8A, CRIPTO, CRTAP, CYB5R1, CYC1, DAG1, DANCR, DCTPP1, DEGS1, DHX16, DNMT3L, DPPA2, DPPA4,
DPY30, DTYMK, EIF2S2, EIF4A2, EIF4A3, ELOVL6, EPCAM, EPHA2, ERH, EXOSC5, F2RL1, FABP3, FAM169A, FAU, FBXO15, FGF4, FMR1NB, FOLR1, GAS5, GDF3, GLDC, GLUD1, GOT1, GPD2, GPX4,
GSTP1, H19, H2AX, H2AZ1, HACD2, HAT1, HIGD2A, HINT1, ICAM1, IFITM2, IFITM3, JARID2, KDELR1, KDM3A, KLF9, KLHL13, L1TD1, LBR, LEFTY1, LGR4, LIG1, LMTK2, LSM4, MANBA, MCM7,
MDK, MKI67, MKRN1, MPDU1, MREG, MRPS16, MRPS24, MSH6, MYBL2, MYRF, NAA38, NANOG, NDUFA7, NDUFA8, NDUFB11, NDUFS6, NDUFV2, NEAT1, NHP2, NODAL, NOP10, NOP56, NR1I4, PALD1, PARP1,
PCNA, PDCD11, PHB2, PHC1, PHLDA2, PMM1, POU5F1, PPM1G, PPP1CA, PYCR2, RBPMS2, RDX, RFC5, RPA1, RPL10A, RPL18A, RPL19, RPL22L1, RPL23A, RPL26, RPL27A, RPL28, RPL35A, RPL36, RPL36AL,
RPL39L, RPL6, RPL8, RPLP1, RPS11, RPS15, RPS19, RPS21, RPS27L, RPS4XP3, RPS7, RPS8, SEC61A2, SEM1, SLC16A1, SLC29A1, SLC3A2, SLC71A1, SLC7A3, SLC7A5, SLC7A7, SNHG1, SNHG3, SNHG8, SNORD47,
SNRPD2, SNRPE, SNRPG, SNU13, SOD1, SPINT2, SPP1, SQLE, SRM, SRRM2, SRRT, SSR2, STMN1, SUN1, TDH, TECR, TET1, TIPIN, TMEM131, TMEM147, TRH, TRIM28, U2AF1, UBE2C, UBE2S,
UHRF1, UPP1, UQCR11, UQCRB, VDAC1, XBP1, ZFP42, ZWILCH
